# Genes Up-Regulated In HD Grade 3 Markers In Human Frontal Lobe BA4 (HG-U133A) GSE3790

Organism: Homo sapiens
Source: Enrichr library HDSigDB Human 2021
Set type: gene signatures collected for Huntington's disease research
Resource: https://www.hdinhd.org/

Genes (297):
SMAD1 EPHA2 RAE1 BTG1 CCND3 RPL18 YTHDF1 RPLP0P6 RAB36 VPS4A TAGLN2 WDR18 FCGR1A TYROBP RIN2 ATG2A CD163 CP BCL2 KLHDC4 SFN KAT2B C4A TMED9 MACROD1
VPS51 PDPN SERPINB1 FCGR2A HLA-DQB1 MT1X CDC7 SELE ERLIN1 STOM ALDH3A2 FSTL1 IP6K2 URB1 TYMP CCT6A TNFRSF1B OXTR HILPDA IER3 SNAP29 S100A13 RPS11 JUN PIM1
STAU1 MTMR3 CHSY1 C4B PDGFC RPL24 SQOR FZD5 STC1 WLS ICAM1 PHLDA1 EFNA1 WFS1 RPS19 LAMB2 TNFRSF10C HEY1 SDS HAMP INPP4B SDF2L1 PMVK GDF1 ARL6IP4
SLA SYT17 IL6 S100A8 ARMCX6 NDP PSMB8 DCX RPS17 TDG APRT LY96 BANP NMI TNFRSF10A ANGPTL4 KCTD2 MARCHF3 TPST1 ZDHHC14 SPTSSA NAMPT EEF1D CKAP4 SHLD2
GRIK2 IRF1 GCH1 MGP CD93 SPTAN1 ZNF580 ADM TSPO GSS PAF1 SYMPK SH3GLB1 TUBB6 LPP PFKFB3 VCAM1 BGLAP TIPARP KCND3 TXNL4B ZFP36 ZFP36L2 ZNF395 H3-3A
RBM15 RPL27 MIOS FNBP1L HSDL2 CSF3 NOSIP PDLIM4 TAF1D MT2A TECPR2 ACKR3 MED24 ASPH PDLIM1 TGIF1 GRHPR TNFRSF10B WWC1 TM4SF1 NOP53 RTEL1 APLNR SOWAHC MED16
CXCL2 TAP1 C1QA ITGB2 CRIM1 NDUFB7 FPR1 HCK RAMP1 TUFT1 UTP6 TRAF3IP2 NAT10 RYR1 HLA-DQB2 TCF7L2 PYHIN1 HGF BARD1 CCL2 SOCS3 CETN3 CD53 ALOX5 PTBP1
PDIA4 LPL TMEM132A ERBB2 C2CD2L ALOX5AP ARID5A DDX23 BRD8 DTNA RHBDF2 RPS21 PRKD3 PC SPTB MAP3K5 MET CXCL3 ECHS1 H3-5 ARID1A NISCH RPLP0 JADE1 MT3
NOP56 NANS SLC27A3 RPS28 AFG2B VARS1 EDF1 GADD45B CALB2 SMCO4 CD2BP2 AIP DGCR8 CXCL1 CERS1 ST7 DPYSL3 SEMA4C LTBP3 MTHFD2 ARPC1B SSR1 TNFRSF10D CMTM6 ITGB4
PLSCR1 EMX2 RAB2A PECAM1 TAF4 ALDH4A1 VWA5A F13A1 DCP2 CD14 NFYC PLIN2 TLR2 SHC1 RPLP2 RUNX1 YBX3 FCGR1BP CNDP2 GDF10 NR2E1 RIN3 FAU PRR36 FZD7
PSMD13 CYBA FAM53C ZIC1 C3 ABCA1 CEBPB KARS1 ARMH3 NEK1 KDM6A KBTBD11 GON4L MAP1S CRY2 SIVA1 CNOT2 C4B_2 ARMCX7P C1QB NCF2 RPL7A CTSC NME3 IPCEF1
CDKN1A RRAS2 SLC39A14 ELOB CBX7 MNDA YY1AP1 TRMT112 CADM3 CARTPT GPC4 LIMK2 SPON1 NOL11 PRPF31 WIPI2 NFIL3 TNIP2 TAB2 NDUFS6 SLC2A5 HCLS1

Study: GSE3790
